Set: Almonertinib (hydrochloride)_LoVo
Species: Homo sapiens
Database: Harmonizome dataset Tahoe Therapeutics Tahoe 100M Perturbation Atlas
Description: Almonertinib (hydrochloride) perturbation in LoVo cell line (Tahoe Therapeutics)
Set type: drug perturbation
Association: gene-drug perturbation associations by differential expression of gene following drug perturbation
Measurement: gene expression by RNA-seq

Increased expression (100):
- RPS12 (ribosomal protein S12)
- TPT1 (tumor protein, translationally-controlled 1)
- TXNRD1 (thioredoxin reductase 1)
- MDM2 (MDM2 proto-oncogene)
- RPS3 (ribosomal protein S3)
- FAT1 (FAT atypical cadherin 1)
- RPL26 (ribosomal protein L26)
- PKP2 (plakophilin 2)
- SLCO1B3 (solute carrier organic anion transporter family member 1B3)
- KCNK1 (potassium two pore domain channel subfamily K member 1)
- RPS2 (ribosomal protein S2)
- RPLP0 (ribosomal protein lateral stalk subunit P0)
- RPL35A (ribosomal protein L35a)
- RACK1 (receptor for activated C kinase 1)
- ITGA2 (integrin subunit alpha 2)
- EEF2 (eukaryotic translation elongation factor 2)
- MUC13 (mucin 13, cell surface associated)
- RPL12 (ribosomal protein L12)
- EREG (epiregulin)
- PLAUR (plasminogen activator, urokinase receptor)
- RPS8 (ribosomal protein S8)
- FLNB (filamin B)
- RPL37A (ribosomal protein L37a)
- GARS1 (glycyl-tRNA synthetase 1)
- PRSS3 (serine protease 3)
- PRELID2 (PRELI domain containing 2)
- RPS17 (ribosomal protein S17)
- KLF6 (KLF transcription factor 6)
- S100P (S100 calcium binding protein P)
- ABHD17C (abhydrolase domain containing 17C, depalmitoylase)
- LAMB3 (laminin subunit beta 3)
- RPL17-C18orf32 (RPL17-C18orf32 readthrough)
- SHROOM3 (shroom family member 3)
- UGT1A6 (UDP glucuronosyltransferase family 1 member A6)
- RPL9 (ribosomal protein L9)
- RPS27A (ribosomal protein S27a)
- RPS19 (ribosomal protein S19)
- DSCAM (DS cell adhesion molecule)
- GPRC5A (G protein-coupled receptor class C group 5 member A)
- TNFRSF10B (TNF receptor superfamily member 10b)
- RPL13A (ribosomal protein L13a)
- NPM1 (nucleophosmin 1)
- CCPG1 (cell cycle progression 1)
- HNRNPA1 (heterogeneous nuclear ribonucleoprotein A1)
- YBX3 (Y-box binding protein 3)
- GOLGA4 (golgin A4)
- NAMPT (nicotinamide phosphoribosyltransferase)
- TNFRSF21 (TNF receptor superfamily member 21)
- KRT8 (keratin 8)
- RPS7 (ribosomal protein S7)
- GDF15 (growth differentiation factor 15)
- RPL18 (ribosomal protein L18)
- PCDHB16 (protocadherin beta 16)
- CXADR (CXADR cell adhesion molecule)
- CLDN4 (claudin 4)
- HSPA5 (heat shock protein family A (Hsp70) member 5)
- WWC1 (WW and C2 domain containing 1)
- TRIM2 (tripartite motif containing 2)
- CHD1 (chromodomain helicase DNA binding protein 1)
- EIF1 (eukaryotic translation initiation factor 1)
- PGK1 (phosphoglycerate kinase 1)
- TMEM45B (transmembrane protein 45B)
- SLC7A11 (solute carrier family 7 member 11)
- PTEN (phosphatase and tensin homolog)
- MT2A (metallothionein 2A)
- EPCAM (epithelial cell adhesion molecule)
- RFX3 (regulatory factor X3)
- EIF4G2 (eukaryotic translation initiation factor 4 gamma 2)
- ELF3 (E74 like ETS transcription factor 3)
- CSDE1 (cold shock domain containing E1)
- RTN4 (reticulon 4)
- SERPINB1 (serpin family B member 1)
- TMTC2 (transmembrane O-mannosyltransferase targeting cadherins 2)
- GFPT1 (glutamine--fructose-6-phosphate transaminase 1)
- VCL (vinculin)
- DUSP5 (dual specificity phosphatase 5)
- NAP1L1 (nucleosome assembly protein 1 like 1)
- ASNS (asparagine synthetase (glutamine-hydrolyzing))
- DUSP4 (dual specificity phosphatase 4)
- RPS4X (ribosomal protein S4 X-linked)
- FHL2 (four and a half LIM domains 2)
- RPL30 (ribosomal protein L30)
- PRAG1 (PEAK1 related, kinase-activating pseudokinase 1)
- ARHGAP29 (Rho GTPase activating protein 29)
- BCL2L1 (BCL2 like 1)
- MICAL2 (microtubule associated monooxygenase, calponin and LIM domain containing 2)
- TOP2A (DNA topoisomerase II alpha)
- SPTBN1 (spectrin beta, non-erythrocytic 1)
- SQSTM1 (sequestosome 1)
- TRIM31 (tripartite motif containing 31)
- GCNT3 (glucosaminyl (N-acetyl) transferase 3, mucin type)
- ARL6IP1 (ARL6 interacting reticulophagy regulator 1)
- AVL9 (AVL9 cell migration associated)
- DDIT4 (DNA damage inducible transcript 4)
- RPL3 (ribosomal protein L3)
- CTNND1 (catenin delta 1)
- RNF19A (ring finger protein 19A, RBR E3 ubiquitin protein ligase)
- CTNNB1 (catenin beta 1)
- KLF3 (KLF transcription factor 3)
- ERO1A (endoplasmic reticulum oxidoreductase 1 alpha)

Decreased expression (100):
- IL1RAPL1 (interleukin 1 receptor accessory protein like 1)
- THSD4 (thrombospondin type 1 domain containing 4)
- GMDS (GDP-mannose 4,6-dehydratase)
- PABPC1 (poly(A) binding protein cytoplasmic 1)
- RPS6 (ribosomal protein S6)
- CD55 (CD55 molecule (Cromer blood group))
- LGR5 (leucine rich repeat containing G protein-coupled receptor 5)
- ZCCHC7 (zinc finger CCHC-type containing 7)
- LMO7 (LIM domain 7)
- PTPRB (protein tyrosine phosphatase receptor type B)
- CUX1 (cut like homeobox 1)
- INTS6 (integrator complex subunit 6)
- GAPDH (glyceraldehyde-3-phosphate dehydrogenase)
- RPS23 (ribosomal protein S23)
- NPSR1 (neuropeptide S receptor 1)
- FRMD5 (FERM domain containing 5)
- PDE4D (phosphodiesterase 4D)
- MPRIP (myosin phosphatase Rho interacting protein)
- MSI2 (musashi RNA binding protein 2)
- CATSPERB (catsper channel auxiliary subunit beta)
- RBM25 (RNA binding motif protein 25)
- EZR (ezrin)
- ARIH1 (ariadne RBR E3 ubiquitin protein ligase 1)
- IMMP2L (inner mitochondrial membrane peptidase subunit 2)
- SLCO1B3-SLCO1B7 (SLCO1B3-SLCO1B7 readthrough)
- SVIL (supervillin)
- AOPEP (aminopeptidase O (putative))
- RPS6KA5 (ribosomal protein S6 kinase A5)
- PTPRR (protein tyrosine phosphatase receptor type R)
- HERC4 (HECT and RLD domain containing E3 ubiquitin protein ligase 4)
- MCU (mitochondrial calcium uniporter)
- DENND1A (DENN domain containing 1A)
- ZSWIM6 (zinc finger SWIM-type containing 6)
- ZC3HAV1 (zinc finger CCCH-type containing, antiviral 1)
- F3 (coagulation factor III, tissue factor)
- SPINK13 (serine peptidase inhibitor Kazal type 13)
- EGFR (epidermal growth factor receptor)
- RABGEF1 (RAB guanine nucleotide exchange factor 1)
- FUS (FUS DNA/RNA binding protein)
- TMSB10 (thymosin beta 10)
- ACTG1 (actin gamma 1)
- RPL8 (ribosomal protein L8)
- FOXO3 (forkhead box O3)
- FNDC3B (fibronectin type III domain containing 3B)
- FBXO11 (F-box protein 11)
- PDIA3 (protein disulfide isomerase family A member 3)
- LPP (LIM domain containing preferred translocation partner in lipoma)
- HSP90AA1 (heat shock protein 90 alpha family class A member 1)
- DIAPH1 (diaphanous related formin 1)
- UBAP2 (ubiquitin associated protein 2)
- IFI27 (interferon alpha inducible protein 27)
- PATJ (PATJ crumbs cell polarity complex component)
- MYH14 (myosin heavy chain 14)
- RABGAP1L (RAB GTPase activating protein 1 like)
- SP100 (SP100 nuclear body protein)
- DDX60L (DExD/H-box 60 like)
- CEACAM6 (CEA cell adhesion molecule 6)
- RPS11 (ribosomal protein S11)
- PDLIM5 (PDZ and LIM domain 5)
- PSD3 (pleckstrin and Sec7 domain containing 3)
- VTI1A (vesicle transport through interaction with t-SNAREs 1A)
- CEACAM5 (CEA cell adhesion molecule 5)
- EPS8 (EGFR pathway substrate 8, signaling adaptor)
- CALB1 (calbindin 1)
- HNRNPA2B1 (heterogeneous nuclear ribonucleoprotein A2/B1)
- STK39 (serine/threonine kinase 39)
- COBL (cordon-bleu WH2 repeat protein)
- BACE2 (beta-secretase 2)
- RREB1 (ras responsive element binding protein 1)
- ATP5F1B (ATP synthase F1 subunit beta)
- LARP1B (La ribonucleoprotein 1B)
- ESYT2 (extended synaptotagmin 2)
- DSPP (dentin sialophosphoprotein)
- PERP (p53 apoptosis effector related to PMP22)
- TTC3 (tetratricopeptide repeat domain 3)
- RNF213 (ring finger protein 213)
- PARD3 (par-3 family cell polarity regulator)
- MTHFD1L (methylenetetrahydrofolate dehydrogenase (NADP+ dependent) 1 like)
- BIRC6 (baculoviral IAP repeat containing 6)
- RPS29 (ribosomal protein S29)
- DEK (DEK proto-oncogene)
- ANKRD17 (ankyrin repeat domain 17)
- PARP14 (poly(ADP-ribose) polymerase family member 14)
- PMEPA1 (prostate transmembrane protein, androgen induced 1)
- LRPPRC (leucine rich pentatricopeptide repeat containing)
- ASH1L (ASH1 like histone lysine methyltransferase)
- P4HA1 (prolyl 4-hydroxylase subunit alpha 1)
- RCOR1 (REST corepressor 1)
- AHNAK (AHNAK nucleoprotein)
- HPGD (15-hydroxyprostaglandin dehydrogenase)
- GNB1 (G protein subunit beta 1)
- CCND1 (cyclin D1)
- PITPNC1 (phosphatidylinositol transfer protein cytoplasmic 1)
- NABP1 (nucleic acid binding protein 1)
- CCSER1 (coiled-coil serine rich protein 1)
- OGDH (oxoglutarate dehydrogenase)
- LRRFIP1 (LRR binding FLII interacting protein 1)
- SUPT3H (SPT3 homolog, SAGA and STAGA complex component)
- BZW2 (basic leucine zipper and W2 domains 2)
- SND1 (staphylococcal nuclease and tudor domain containing 1)
